# LEF1 KD HUMAN GSE42637 CREEDSID GENE 1775 UP

Organism: Homo sapiens
Source: ChEA3 benchmark signatures
Content: genes that go up after a single transcription factor is knocked out, knocked down or overexpressed (GEO study)

Genes (351):
ABRACL, ABRAXAS1, ACADM, ACBD5, ACTL6A, ACTR3B, ACY3, ADAP2, AGL, ALDOC, ALOX5, AMPD3, AMY1A, ANXA4, ARFGAP3, ARHGAP42, ARID4A, ARL6IP5, ARRDC3, ATOSA, ATP2B1, ATP2B4, BATF, BCL11A, BCL2A1,
BIRC2, BMF, BMI1, BMPR1A, BRMS1L, BTG1, BTG2, BTK, CAPG, CBFA2T3, CCDC92, CCR7, CD180, CD37, CD40, CD72, CD83, CD86, CDC50A, CDKN2C, CENPC, CERT1, CHMP2A, CHST15, CHST2,
CIPC, CLECL1, CMTR2, CREM, CTSH, CTSO, CTSS, CYB561A3, CYP51A1, CYTIP, DENND4A, DMTF1, DNAJB9, DNAJC10, DNASE1L1, DUSP2, EFR3A, EID1, EIF1AY, EIF2AK4, ELK3, ENPP3, EPS15, ERBIN, ERCC1,
EVI2A, EVI2B, FAM13B, FAS, FCGR2B, FCRL3, FCRLB, FERMT3, FHIT, FIG4, FNBP1, GAPT, GCNT2, GLCE, GLIPR1, GOLGA6L5P, GPR18, GPR183, GPX1, GRAMD1C, GRN, GSAP, GZF1, H2AC6, H2BC12,
H2BC5, HCK, HCP5, HEATR5A, HIBCH, HLA-DMA, HLA-DMB, HLA-DPA1, HLA-DQA1, HLA-DQB1, HLA-DRB3, HMG20A, HMGCR, HOMER3, IBTK, ID1, ID2, ID4, IER5, IGHG2, IKBKE, IL2RA, IL2RG, IL32, ITM2B,
JADE3, KBTBD6, KCNJ1, KDM5D, KIF26B, KLF10, KLHL14, KMO, KMT2E, LACTB, LAMC1, LASP1, LCOR, LGALS1, LGALS3, LINC00158, LINC00926, LINC01003, LINC01215, LMO2, LPIN1, LSP1, LY96, LYSMD2, MACO1,
MAP3K8, MAP4K3, MAPK1IP1L, MARCKS, MAST3, MCCC1, MEIS2, MFN1, MFSD1, MICU2, MKNK2, MOB1B, MSMO1, MT-CO3, MVP, MYBPC2, MYLIP, N4BP2, NAPSB, NBDY, NBPF14, NCKAP1L, NCSTN, NDUFAF3, NFE2L3,
NFKBIE, NIPSNAP1, NIPSNAP3A, NOTCH2NLA, NSMCE3, NT5C3A, OPTN, ORAI3, OTUD6B, PAIP2B, PANK1, PAQR8, PARN, PASK, PCBD1, PCED1B, PCMTD1, PCTP, PIGW, PIP4P2, PLEKHF2, PNKP, POLD4, POLR3GL, PPIL4,
PPIP5K2, PPP1R21, PROSER2, PSMA8, PTAFR, PTGER4, PTPN6, PYCARD, RAB21, RAB30, RANBP6, RAP2C, RASSF2, RASSF3, RETREG1, RGS18, RHOBTB2, RILPL2, RIPOR2, RNF135, RNF146, RNF169, RP2, RPL10L, RPL7AP9,
RPS10, RPS4XP6, RRAGD, RRAS2, S100A4, S1PR1, SAMSN1, SAT1, SATB1, SDCBP, SDHAF3, SEC16A, SELL, SENP8, SERINC1, SESN1, SGMS1, SGPP1, SGTB, SH3BGRL, SH3KBP1, SIDT1, SIDT2, SIRT1, SKIC3,
SLA, SLC12A2, SLC16A4, SLC16A9, SLC18B1, SLC25A43, SLC2A6, SLFN11, SLU7, SMAP2, SMIM30, SMKR1, SNHG14, SNHG19, SNX10, SNX11, SOX11, SP140, SPHAR, SPIN4, STAT6, STK17A, STXBP3, SUCLG2, SWAP70,
SYNGR3, SYTL1, TAF7, TANK, TARS3, TBCK, TIGD2, TIPE1, TLR10, TM2D3, TM7SF2, TMED7, TMED7-TICAM2, TMEM100, TMEM123, TMEM154, TMEM156, TMEM64, TMEM69, TNFSF9, TOB1, TRANK1, TRAPPC6A, TRIM22, TRIM32,
TRIM73, TRPC6, TRPV2, TSPAN13, TSPAN31, TSPYL4, TVP23B, TXNIP, UBA3, UBBP2, UBE2Q2, UBLCP1, UBP1, UBTD2, UCP2, UMODL1, UNC119, USP6NL, VCPKMT, VNN2, VPS41, WDR11, WFDC21P, WNT5A, YPEL5,
YTHDF3, ZBED5-AS1, ZBTB41, ZC3H12A, ZC3H12D, ZFP36, ZFP36L1, ZFYVE26, ZMAT3, ZNF189, ZNF217, ZNF260, ZNF280C, ZNF304, ZNF385C, ZNF394, ZNF426, ZNF431, ZNF468, ZNF623, ZNF711, ZNF721, ZNF786, ZNF91, ZNG1F,
ZYX
